Gene set: LJP006 MDAMB231 3H-mitoxantrone-0.37
Species: Homo sapiens
Database: Enrichr library LINCS L1000 Chem Pert
Set type: genes differentially expressed after treatment with a drug or compound
Resource: https://clue.io/

Up-regulated or higher (74):
- ACTA2 (actin alpha 2, smooth muscle)
- AIF1 (allograft inflammatory factor 1)
- ANGPT1 (angiopoietin 1)
- APOC1 (apolipoprotein C1)
- ATF3 (activating transcription factor 3)
- ATF5 (activating transcription factor 5)
- BAMBI (BMP and activin membrane bound inhibitor)
- BIRC3 (baculoviral IAP repeat containing 3)
- C3 (complement C3)
- C7 (complement C7)
- CCL2 (C-C motif chemokine ligand 2)
- CD14 (CD14 molecule)
- CD52 (CD52 molecule)
- CDH1 (cadherin 1)
- CLU (clusterin)
- CP (ceruloplasmin)
- CPE (carboxypeptidase E)
- CRYAB (crystallin alpha B)
- CXCL1 (C-X-C motif chemokine ligand 1)
- CXCL12 (C-X-C motif chemokine ligand 12)
- CXCL13 (C-X-C motif chemokine ligand 13)
- CXCL2 (C-X-C motif chemokine ligand 2)
- CXCL3 (C-X-C motif chemokine ligand 3)
- CXCL8 (C-X-C motif chemokine ligand 8)
- DCLK1 (doublecortin like kinase 1)
- DHCR24 (24-dehydrocholesterol reductase)
- DLK1 (delta like non-canonical Notch ligand 1)
- EGR1 (early growth response 1)
- F13A1 (coagulation factor XIII A chain)
- FAS (Fas cell surface death receptor)
- FCN1 (ficolin 1)
- GCH1 (GTP cyclohydrolase 1)
- GPX3 (glutathione peroxidase 3)
- GUCY1A1 (guanylate cyclase 1 soluble subunit alpha 1)
- GUCY1B1 (guanylate cyclase 1 soluble subunit beta 1)
- HBB (hemoglobin subunit beta)
- HLA-DQA1 (major histocompatibility complex, class II, DQ alpha 1)
- HPGD (15-hydroxyprostaglandin dehydrogenase)
- ICAM1 (intercellular adhesion molecule 1)
- INHBB (inhibin subunit beta B)
- ITGB1BP1 (integrin subunit beta 1 binding protein 1)
- KRT23 (keratin 23)
- LAPTM4B (lysosomal protein transmembrane 4 beta)
- LGALS2 (galectin 2)
- LOC100505650
- LY75 (lymphocyte antigen 75)
- MAGEA3 (MAGE family member A3)
- MAGEA6 (MAGE family member A6)
- MYB (MYB proto-oncogene, transcription factor)
- NFKBIA (NFKB inhibitor alpha)
- NUPR1 (nuclear protein 1, transcriptional regulator)
- PDGFRA (platelet derived growth factor receptor alpha)
- PELI1 (pellino E3 ubiquitin protein ligase 1)
- PI3 (peptidase inhibitor 3)
- PROM1 (prominin 1)
- PTGER4 (prostaglandin E receptor 4)
- RAB32 (RAB32, member RAS oncogene family)
- RGS2 (regulator of G protein signaling 2)
- S100A8 (S100 calcium binding protein A8)
- SDC2 (syndecan 2)
- SERPINA1 (serpin family A member 1)
- SLC26A3 (solute carrier family 26 member 3)
- SLPI (secretory leukocyte peptidase inhibitor)
- SMARCD2 (SWI/SNF related BAF chromatin remodeling complex subunit D2)
- SOD2 (superoxide dismutase 2)
- SPINK2 (serine peptidase inhibitor Kazal type 2)
- SPINT2 (serine peptidase inhibitor, Kunitz type 2)
- SUB1 (SUB1 regulator of transcription)
- TNFAIP3 (TNF alpha induced protein 3)
- TP53I3 (tumor protein p53 inducible protein 3)
- TUSC3 (tumor suppressor candidate 3)
- VCAM1 (vascular cell adhesion molecule 1)
- VCAN (versican)
- ZFP36 (ZFP36 zinc finger CCCH-type)

Down-regulated or lower (47):
- ACKR3 (atypical chemokine receptor 3)
- AHNAK2 (AHNAK nucleoprotein 2)
- ANXA1 (annexin A1)
- ATP1A2 (ATPase Na+/K+ transporting subunit alpha 2)
- AXL (AXL receptor tyrosine kinase)
- AZGP1 (alpha-2-glycoprotein 1, zinc-binding)
- BMERB1 (bMERB domain containing 1)
- BMP6 (bone morphogenetic protein 6)
- CADM1 (cell adhesion molecule 1)
- CCNF (cyclin F)
- COLEC12 (collectin subfamily member 12)
- DDIT4 (DNA damage inducible transcript 4)
- DUSP4 (dual specificity phosphatase 4)
- ENPP1 (ectonucleotide pyrophosphatase/phosphodiesterase 1)
- FA2H (fatty acid 2-hydroxylase)
- FLRT2 (fibronectin leucine rich transmembrane protein 2)
- FN1 (fibronectin 1)
- FOXO3 (forkhead box O3)
- FZD2 (frizzled class receptor 2)
- GATM (glycine amidinotransferase)
- GTF2IRD1 (GTF2I repeat domain containing 1)
- HMG20B (high mobility group 20B)
- IDH2 (isocitrate dehydrogenase (NADP(+)) 2)
- IFI27 (interferon alpha inducible protein 27)
- IGFBP7 (insulin like growth factor binding protein 7)
- KYNU (kynureninase)
- LYPD1 (LY6/PLAUR domain containing 1)
- MFAP2 (microfibril associated protein 2)
- MGLL (monoglyceride lipase)
- MUC5AC (mucin 5AC, oligomeric mucus/gel-forming)
- MUC5B (mucin 5B, oligomeric mucus/gel-forming)
- MYRF (myelin regulatory factor)
- NES (nestin)
- OLFM1 (olfactomedin 1)
- PDLIM4 (PDZ and LIM domain 4)
- PLAAT3 (phospholipase A and acyltransferase 3)
- PMP22 (peripheral myelin protein 22)
- PTPRN2 (protein tyrosine phosphatase receptor type N2)
- RHOBTB3 (Rho related BTB domain containing 3)
- SLC7A11 (solute carrier family 7 member 11)
- SMAD3 (SMAD family member 3)
- STATH (statherin)
- TBX2 (T-box transcription factor 2)
- TFF1 (trefoil factor 1)
- TFF3 (trefoil factor 3)
- TGFBI (transforming growth factor beta induced)
- WNT5A (Wnt family member 5A)
